Gene set: TMEM74B
Organism: Homo sapiens
Source: Harmonizome dataset CM4AI KOLF21J CRISPRi Gene Perturbation Atlas
Set type: gene perturbation
Association: gene-gene perturbation associations by differential expression of gene A following perturbation of gene B
Measurement: gene expression by RNA-seq
transmembrane protein 74B.  (NCBI Entrez Gene Database, 55321)

Increased expression (304):
HORMAD2, SRGN, MYADML2, LVRN, BIN2, MYL10, MRC1, PTPN20, SAMD15, TLR7, ISL1, DUSP26, NXPH4, PLEK2, CCL25, GABRA4, CLIC5, MTTP, SLA, TAS2R46, KIF19, PRRT1B, KCNA2, ASCL5, CCER2,
GPR34, JAML, ICAM4, KCNRG, C12orf71, GIMAP4, SPRR1B, FABP2, ASCL1, TRIM15, TRIM10, RIMBP2, OSR2, CXorf65, GSTM5, LPO, KCNJ1, SLC23A3, ABCG5, GSG1, ACTL7A, SP6, AIPL1, HRG, FGF7,
SPAG8, KHDC3L, APOA5, TECTB, TLDC2, OR4D9, HIGD1C, IL2RG, OIT3, GHRH, CD68, ACVRL1, MEIKIN, S100A2, TMEM121, SPINK13, DBH, ARSH, TNFRSF6B, CIMIP2C, TBC1D3L, TMPRSS4, NHLH1, FOXC1, TSPAN8,
GATA3, SLC22A8, GPR85, FGFBP1, VCX3A, C9, DNAAF1, CXCL13, TRPC7, DNAAF19, ERLN, CSP2, CTXND1, CIBAR2, ARMH2, CATSPERZ, WDR97, LORICRIN, YIPF7, OR56B2, HSPB6, GDF10, FAM187B, CSRP3, OR11H4,
ASB15, SLC6A7, MAP3K7CL, GPR52, NPPC, SCN2B, CX3CL1, CD207, SRL, P2RY2, DNMT3L, TFEC, ADGRG1, OR2A12, PTP4A1, COL6A6, MAG, DAO, GGT6, PCDHA8, ACOT1, ACTL10, TMEM176B, SERPINC1, CXCR4,
ARHGAP20, MYF5, DRD5, DRD4, KISS1, PCDHGB2, APOF, MORC1, RGCC, MRPL11, KPNA7, SCGB1A1, FBXO40, SPMAP2L, C11orf42, AGR3, NTSR2, CYS1, CBX8, S100Z, CRYBB3, ARR3, KCNS1, KCNS2, LCN1,
BPIFB2, C10orf71, FAM177B, CEBPE, VWA3B, EXTL1, NIPAL4, SUPT20HL1, KCNA6, APOC4, MRLN, SVOP, UTS2R, HPGDS, ARGFX, TEX38, TEX35, SFTA2, IFNE, ADRA1B, EOMES, DRC7, TM4SF20, TGM7, PADI1,
PADI6, BTG4, BCL2A1, ITGA8, TCN1, TEX12, DKK1, LMX1B, BCL2L15, PGR, AQP10, CCDC154, FCRL4, SOS2, PRR35, MOBP, CARNS1, MSMP, OPTC, SLC7A9, ECM1, KCNA5, OR4D10, HIGD2B, ABCC3,
ADM5, SERPINE1, CFAP52, ANGPT4, TBX20, CD24, KITLG, TAF9, ARHGAP40, ELMOD1, INTS2, KIAA1549L, PCM1, LRRC2, CENPW, FBL, RPS12, C1QL1, MED29, PNP, NDUFS6, ALKBH5, GDF15, TP53BP2, GSS,
ZBED1, FXN, LARS1, CHL1, ARHGAP30, RHOB, HMMR, BDP1, TFPT, PANK2, SLC25A23, UBIAD1, SPRYD4, APEX1, DACH1, TOPORS, OGDHL, FGF16, HDDC2, PPOX, ZC3H15, PLXNA3, NELL1, PDE1B, TRPC5OS,
CDCA2, TMSB15A, DMKN, MBLAC1, MOCS2, PDCD1, MIPOL1, NADK2, ACTB, HDGF, SLC9A1, AIMP1, NHERF1, KIAA0408, ZC3H10, POU5F1, ZNRF1, LRRC40, FRG1, DSG2, KIAA1191, GPC4, PKP2, DST, RNF139,
TANGO6, BIRC5, KIAA0586, COL1A1, PIERCE1, PFDN4, BAD, HLCS, NUCLEOLIN, ILF2, MTRFR, SLC35F6, WBP4, CHSY3, RPL29, ANLN, TIPIN, DCAF8, PDCL, YPEL5, RARA, CCDC28A, ZNF491, ALG14, DEGS2,
MED20, SYTL2, PTPRM, YIF1A

Decreased expression (149):
- EPHA10 (EPH receptor A10)
- OR2A5 (olfactory receptor family 2 subfamily A member 5)
- RUNX3 (RUNX family transcription factor 3)
- ATP2B3 (ATPase plasma membrane Ca2+ transporting 3)
- CXCR2 (C-X-C motif chemokine receptor 2)
- RTBDN (retbindin)
- PCDHGC3 (protocadherin gamma subfamily C, 3)
- CLEC6A (C-type lectin domain containing 6A)
- GSG1L (GSG1 like)
- PCDHGB4 (protocadherin gamma subfamily B, 4)
- SLC22A9 (solute carrier family 22 member 9)
- ZC3H11C (zinc finger CCCH-type containing 11C)
- PAG1 (phosphoprotein membrane anchor with glycosphingolipid microdomains 1)
- CNTN2 (contactin 2)
- ACADL (acyl-CoA dehydrogenase long chain)
- UCHL1 (ubiquitin C-terminal hydrolase L1)
- GABRG1 (gamma-aminobutyric acid type A receptor subunit gamma1)
- NOTUM (notum, palmitoleoyl-protein carboxylesterase)
- LIX1L (limb and CNS expressed 1 like)
- FZD1 (frizzled class receptor 1)
- TRIM69 (tripartite motif containing 69)
- PLPPR4 (phospholipid phosphatase related 4)
- NAT2 (N-acetyltransferase 2)
- CHRNA4 (cholinergic receptor nicotinic alpha 4 subunit)
- C20orf204 (chromosome 20 open reading frame 204)
- EPHA5 (EPH receptor A5)
- DEFB131B (defensin beta 131B)
- IFT70B (intraflagellar transport 70B)
- MYO15A (myosin XVA)
- SLC6A2 (solute carrier family 6 member 2)
- DUSP13B (dual specificity phosphatase 13B)
- ERVV-2 (endogenous retrovirus group V member 2, envelope)
- P2RX3 (purinergic receptor P2X 3)
- DAB2 (DAB adaptor protein 2)
- MBTD1 (mbt domain containing 1)
- CEBPA (CCAAT enhancer binding protein alpha)
- SAMD13 (sterile alpha motif domain containing 13)
- ELOVL2 (ELOVL fatty acid elongase 2)
- GPR87 (G protein-coupled receptor 87)
- BTBD18 (BTB domain containing 18)
- ZFYVE27 (zinc finger FYVE-type containing 27)
- SCAF8 (SR-related CTD associated factor 8)
- DYNC2I1 (dynein 2 intermediate chain 1)
- SPIN3 (spindlin family member 3)
- LRIG3 (leucine rich repeats and immunoglobulin like domains 3)
- OXSM (3-oxoacyl-ACP synthase, mitochondrial)
- FOXB1 (forkhead box B1)
- SYNGR3 (synaptogyrin 3)
- FYB2 (FYN binding protein 2)
- DPM3 (dolichyl-phosphate mannosyltransferase subunit 3, regulatory)
- RAMP1 (receptor activity modifying protein 1)
- CCR10 (C-C motif chemokine receptor 10)
- LOC124906010 (uncharacterized LOC124906010)
- SLC47A2 (solute carrier family 47 member 2)
- ABTB1 (ankyrin repeat and BTB domain containing 1)
- EFCAB8 (EF-hand calcium binding domain 8)
- SFRP1 (secreted frizzled related protein 1)
- VILL (villin like)
- DEUP1 (deuterosome assembly protein 1)
- XG (Xg glycoprotein (Xg blood group))
- STXBP2 (syntaxin binding protein 2)
- SERPINH1 (serpin family H member 1)
- KIF3C (kinesin family member 3C)
- SOS1 (SOS Ras/Rac guanine nucleotide exchange factor 1)
- MAFF (MAF bZIP transcription factor F)
- RCCD1 (RCC1 domain containing 1)
- ST7L (suppression of tumorigenicity 7 like)
- ACSL6 (acyl-CoA synthetase long chain family member 6)
- TCL1A (TCL1 family AKT coactivator A)
- NFE2L2 (NFE2 like bZIP transcription factor 2)
- IER2 (immediate early response 2)
- AP4B1 (adaptor related protein complex 4 subunit beta 1)
- METAP2 (methionyl aminopeptidase 2)
- FAM117B (family with sequence similarity 117 member B)
- ZNF346 (zinc finger protein 346)
- SPATA45 (spermatogenesis associated 45)
- TMEM74B (transmembrane protein 74B)
- CERCAM (cerebral endothelial cell adhesion molecule)
- EML3 (EMAP like 3)
- ZNF451 (zinc finger protein 451)
- ZBTB43 (zinc finger and BTB domain containing 43)
- C16orf95 (chromosome 16 open reading frame 95)
- PTAFR (platelet activating factor receptor)
- SLC35G2 (solute carrier family 35 member G2)
- FANCM (FA complementation group M)
- LTC4S (leukotriene C4 synthase)
- SLC13A3 (solute carrier family 13 member 3)
- NR3C1 (nuclear receptor subfamily 3 group C member 1)
- ZNF200 (zinc finger protein 200)
- GLT8D2 (glycosyltransferase 8 domain containing 2)
- FST (follistatin)
- ENPP3 (ectonucleotide pyrophosphatase/phosphodiesterase 3)
- HYAL3 (hyaluronidase 3)
- TNPO2 (transportin 2)
- FOXO6 (forkhead box O6)
- POGLUT1 (protein O-glucosyltransferase 1)
- RORA (RAR related orphan receptor A)
- ZNF462 (zinc finger protein 462)
- TGFBR3L (transforming growth factor beta receptor 3 like)
- TMEM50B (transmembrane protein 50B)
- ASIC2 (acid sensing ion channel subunit 2)
- MTUS1 (microtubule associated scaffold protein 1)
- JRK (Jrk helix-turn-helix protein)
- SIMC1 (SUMO interacting motifs containing 1)
- NGRN (neugrin, neurite outgrowth associated)
- MORF4L1 (mortality factor 4 like 1)
- RCOR2 (REST corepressor 2)
- BNC2 (basonuclin zinc finger protein 2)
- PRAF2 (PRA1 domain family member 2)
- RO60 (Ro60, Y RNA binding protein)
- INTS11 (integrator complex subunit 11)
- USP44 (ubiquitin specific peptidase 44)
- SLCO2A1 (solute carrier organic anion transporter family member 2A1)
- NID1 (nidogen 1)
- EFCAB13 (EF-hand calcium binding domain 13)
- KHDRBS2 (KH RNA binding domain containing, signal transduction associated 2)
- CRTC3 (CREB regulated transcription coactivator 3)
- RIMS2 (regulating synaptic membrane exocytosis 2)
- SDF2 (stromal cell derived factor 2)
- PARD6B (par-6 family cell polarity regulator beta)
- SEL1L3 (SEL1L family member 3)
- WDPCP (WD repeat containing planar cell polarity effector)
- AMN1 (antagonist of mitotic exit network 1 homolog)
- SMC4 (structural maintenance of chromosomes 4)
- HDLBP (high density lipoprotein binding protein)
- BACH1 (BTB domain and CNC homolog 1)
- DDX39A (DExD-box helicase 39A)
- TMPRSS9 (transmembrane serine protease 9)
- VAPA (VAMP associated protein A)
- GLA (galactosidase alpha)
- FNTB (farnesyltransferase, CAAX box, subunit beta)
- INTU (inturned planar cell polarity protein)
- RMC1 (regulator of MON1-CCZ1)
- E2F3 (E2F transcription factor 3)
- MEGF11 (multiple EGF like domains 11)
- GPR160 (G protein-coupled receptor 160)
- DAZL (deleted in azoospermia like)
- PURB (purine rich element binding protein B)
- SSR2 (signal sequence receptor subunit 2)
- DDX49 (DEAD-box helicase 49)
- AIMP2 (aminoacyl tRNA synthetase complex interacting multifunctional protein 2)
- CTBS (chitobiase)
- KLK13 (kallikrein related peptidase 13)
- UNC5A (unc-5 netrin receptor A)
- ASXL3 (ASXL transcriptional regulator 3)
- NCAM2 (neural cell adhesion molecule 2)
- MTSS1 (MTSS I-BAR domain containing 1)
- MYB (MYB proto-oncogene, transcription factor)
- TMEM81 (transmembrane protein 81)
